Organism: Homo sapiens
Source: Harmonizome dataset CMAP Signatures of Differentially Expressed Genes for Small Molecules
Set type: small molecule perturbation
Association: gene-small molecule associations by differential expression of gene following small molecule perturbation
Measurement: gene expression by microarray

Increased expression (100):
- ADCY6 (adenylate cyclase 6)
- AMPD3 (adenosine monophosphate deaminase 3)
- AP1S1 (adaptor related protein complex 1 subunit sigma 1)
- AP4E1 (adaptor related protein complex 4 subunit epsilon 1)
- ARID3B (AT-rich interaction domain 3B)
- BTF3P12 (basic transcription factor 3 pseudogene 12)
- CA5B (carbonic anhydrase 5B)
- CABP2 (calcium binding protein 2)
- CACNA2D1 (calcium voltage-gated channel auxiliary subunit alpha2delta 1)
- CASP1 (caspase 1)
- CCZ1 (CCZ1 vacuolar protein trafficking and biogenesis associated)
- CD40 (CD40 molecule)
- CDC25C (cell division cycle 25C)
- CDK10 (cyclin dependent kinase 10)
- CES1 (carboxylesterase 1)
- CES3 (carboxylesterase 3)
- CHRM3 (cholinergic receptor muscarinic 3)
- CMKLR2 (chemerin chemokine-like receptor 2)
- CNPPD1 (cyclin Pas1/PHO80 domain containing 1)
- COL4A3 (collagen type IV alpha 3 chain)
- CYP27A1 (cytochrome P450 family 27 subfamily A member 1)
- DCLK2 (doublecortin like kinase 2)
- DCN (decorin)
- DENND2A (DENN domain containing 2A)
- DGKE (diacylglycerol kinase epsilon)
- DOCK9 (dedicator of cytokinesis 9)
- DPT (dermatopontin)
- EDA (ectodysplasin A)
- ETV1 (ETS variant transcription factor 1)
- ETV5 (ETS variant transcription factor 5)
- EWSR1 (EWS RNA binding protein 1)
- FAM186A (family with sequence similarity 186 member A)
- FKBP8 (FKBP prolyl isomerase 8)
- GLYR1 (glyoxylate reductase 1 homolog)
- GNAZ (G protein subunit alpha z)
- GNL3LP1 (G protein nucleolar 3 like pseudogene 1)
- GPER1 (G protein-coupled estrogen receptor 1)
- GUK1 (guanylate kinase 1)
- HAUS5 (HAUS augmin like complex subunit 5)
- HLA-DMA (major histocompatibility complex, class II, DM alpha)
- HOXB5 (homeobox B5)
- HSD17B8 (hydroxysteroid 17-beta dehydrogenase 8)
- IL17RA (interleukin 17 receptor A)
- KHDRBS1 (KH RNA binding domain containing, signal transduction associated 1)
- KITLG (KIT ligand)
- KMT5A (lysine methyltransferase 5A)
- LILRB3 (leukocyte immunoglobulin like receptor B3)
- LMCD1 (LIM and cysteine rich domains 1)
- LRFN3 (leucine rich repeat and fibronectin type III domain containing 3)
- MAP3K7CL (MAP3K7 C-terminal like)
- MDFIC (MyoD family inhibitor domain containing)
- METRN (meteorin, glial cell differentiation regulator)
- MRPL57 (mitochondrial ribosomal protein L57)
- MTCP1 (mature T cell proliferation 1)
- MUC4 (mucin 4, cell surface associated)
- MYLK (myosin light chain kinase)
- MYOZ1 (myozenin 1)
- NAIP (NLR family apoptosis inhibitory protein)
- NCOA2 (nuclear receptor coactivator 2)
- NPR3 (natriuretic peptide receptor 3)
- PAFAH2 (platelet activating factor acetylhydrolase 2)
- PCDHB13 (protocadherin beta 13)
- PCM1 (pericentriolar material 1)
- PCSK7 (proprotein convertase subtilisin/kexin type 7)
- PDGFA (platelet derived growth factor subunit A)
- PIAS4 (protein inhibitor of activated STAT 4)
- PIP5K1A (phosphatidylinositol-4-phosphate 5-kinase type 1 alpha)
- PLEKHO2 (pleckstrin homology domain containing O2)
- POMT2 (protein O-mannosyltransferase 2)
- PPP5C (protein phosphatase 5 catalytic subunit)
- PRDM2 (PR/SET domain 2)
- RAD52 (RAD52 DNA repair protein)
- RECK (reversion inducing cysteine rich protein with kazal motifs)
- RIBC2 (RIB43A domain with coiled-coils 2)
- RNGTT (RNA guanylyltransferase and 5'-phosphatase)
- SAPCD1 (suppressor APC domain containing 1)
- SCAMP1 (secretory carrier membrane protein 1)
- SGSM3 (small G protein signaling modulator 3)
- SLC16A3 (solute carrier family 16 member 3)
- SLC17A2 (solute carrier family 17 member 2)
- SLC4A4 (solute carrier family 4 member 4)
- SOD3 (superoxide dismutase 3)
- SPTAN1 (spectrin alpha, non-erythrocytic 1)
- SREBF2 (sterol regulatory element binding transcription factor 2)
- SVEP1 (sushi, von Willebrand factor type A, EGF and pentraxin domain containing 1)
- THBS3 (thrombospondin 3)
- TLN2 (talin 2)
- TRAPPC13 (trafficking protein particle complex subunit 13)
- TRPC5 (transient receptor potential cation channel subfamily C member 5)
- WSB1 (WD repeat and SOCS box containing 1)
- WWP2 (WW domain containing E3 ubiquitin protein ligase 2)
- XRCC4 (X-ray repair cross complementing 4)
- YTHDC1 (YTH N6-methyladenosine RNA binding protein C1)
- ZBTB7A (zinc finger and BTB domain containing 7A)
- ZNF141 (zinc finger protein 141)
- ZNF205 (zinc finger protein 205)
- ZNF276 (zinc finger protein 276)
- ZNF408 (zinc finger protein 408)
- ZNF442 (zinc finger protein 442)
- ZNF783 (zinc finger protein 783)

Decreased expression (100):
AAAS, ABTB2, AFAP1, AKAP7, AKR1B1, AP5Z1, ARHGEF26, BRCA2, BTBD8, C1orf159, C1QTNF1, CAPN15, CASZ1, CBX7, CCT6B, CDADC1, CDH3, CDH7, CDON, CFAP44, CISH, CLCN2, CYP27B1, DCUN1D2, DDX6,
DUSP10, ELP3, ELP6, ENTPD3, ENTPD5, ERN2, EYA3, FA2H, FADS2, FOXC1, GAB2, GALNT14, GIT1, GPRASP3, GTF2I, GTF3C5, GUF1, H3C3, HROB, IBA57, IFI44L, IGFBP2, IPO8, ISL1, ISYNA1,
ITPKC, KIF16B, KPNA5, KRT34, LHFPL2, LIG4, LRP5L, MAN2C1, MBTPS2, METTL16, MMP1, MOSPD3, MTHFSD, NCS1, NFIX, NSMF, NUBP2, OLFML2A, PAK3, PARP16, PHC1, PIP5K1C, PLAC8, PLEKHM2, POLH,
PPIP5K1, PPP1R9A, PRKRIP1, RAB3IL1, RARS1, RBM47, SALL2, SCN1B, STAC, STIM1, TIMM50, TMEM53, TNNI3, TRABD, TRAPPC11, TRIM26, TTC31, USP27X, VEGFB, YOD1, ZBTB39, ZNF175, ZNF189, ZNF34, ZNF510

Set: atractyloside-7393
